Set: GATA1 KO MOUSE GSE40273 CREEDSID GENE 1062
Species: Mus musculus
Database: Enrichr library TF Perturbations Followed by Expression
Study: GSE40273
Set type: genes differentially expressed after knockdown, knockout, mutation or overexpression of the named gene
Resource: http://www.ncbi.nlm.nih.gov/geo/

Up-regulated or higher (237):
Rpl10a, Srgn, Snord61, Snord68, Gimap8, Chd8, Tnfsf8, Rab11fip2, Stat1, Snord73b, Ppp6r3, Rpl3, Tap1, Utrn, Snord8, Nt5dc1, Ptprc, Myl12b, Dgkd, Macf1, Rpl5, Rps18, Srrm2, Luc7l3, Cxcr4,
Snord32a, Yme1l1, Cbx3, Zcchc7, Psme1, Smchd1, Izumo1r, Ifi209, Zhx2, Peli1, Fth1, Cxcr3, Malat1, Rpl28, Pbrm1, Pnisr, Snord14e, Pgm2l1, Slc14a1, Rack1, Snord22, Eef2, Gpcpd1, Asxl2, C12ORF57,
Snord33, Slc4a1, Snord49b, Fubp1, Micu2, Rgs1, Stag1, Nsd3, Ccng1, Atrx, Cd164, Rps8, Akap8, Pcbp2, Tut4, Rpl37, Xist, Tspan31, Taf1, Thy1, Thoc2, Rbm25, Hnrnph3, Eps15, Gatad2b,
Smc6, Kdm7a, Ptp4a2, RNA28S5, Rpl27a, Arhgap45, Hnrnpf, Snora52, Senp6, Tnrc6a, Tbc1d8, Rpl35a, Dennd1c, Skap1, Ppia, Gbp7, Rock1, Gls, Ube2l6, Srsf5, Kmt2a, Hnrnph1, GVINP1, Rpl21, Rpl19,
Igkj1, Rbm39, Zmynd11, Map3k5, Rps14, Serbp1, Il7r, Rps15, Stag2, Rps6, Fxyd5, Itga4, Hnrnpr, Rpl6, Gbp3, Rap1b, Cd96, Clta, Pnn, Gbp5, Fchsd2, Setx, Lat, Zup1, Syngr1,
Slc50a1, Rps27a, Dhx15, Mycbp2, Rny1, Exosc8, Impact, Snord47, Srsf4, Rps23, Cct2, Grap2, Xpo6, Inpp4b, Nrp1, Rpl17, Cd84, Micos10, Arf4, Rpl9, Phyh, Scarna17, Ddx5, Hdac2, Snord15b,
Ppp3cb, Snord14d, Zfc3h1, Msl2, Rnf213, Ddx6, Gas5, Ttc39b, Mcmbp, Il18r1, Rplp1, Eif2a, N4bp2l2, Cd37, Tmx3, Pik3c2a, Cd79a, Luc7l2, Hnrnpa1, Atm, Map4k2, Ltb, Zfr, Snora23, Ddx60,
Snord104, Rpl13a, Cyld, Syncrip, Rny3, Cert1, Rps6ka3, Son, Nemf, Rpl36a, Sh3bgrl, Rpl23, Mdm4, Dnah8, Clk1, Tpt1, Phf20l1, Snora61, Rpl38, Agfg1, Rpl39, Zscan26, Nlrc5, Srpra, Ppp2r5a,
Rbm3, Ptma, Dgka, Klhl6, Atp2b1, Rps29, Atp11b, Gbp4, Igkc, Rps3, Sidt1, Fyb1, Kdm3b, Rpl10, Tasor, Snord82, Cbfb, Ssb, Matr3, Pmepa1, Dpp4, Rpl15, Rpl4, Rps5, Rpl18a,
Mtdh, Rnf138, Tasor2, Eif4a2, Zc3h11a, Rpl12, Nxf1, Gpr52, Lpxn, Sfi1, Fam169b, Ctla4

Down-regulated or lower (268):
Ablim1, Actb, Actg1, Actr1a, Actr2, Actr3, Add3, Aff3, Arf1, Arf3, Arf6, Arl2bp, Arl5a, Arl6ip1, Arpc5, Asxl1, Atf7ip, Atic, Atp1a1, Atp1b3, Atp5f1b, Atp5f1c, Atp6v0c, Baz1b, Bin2,
Bnip3l, Btbd1, Btg1, Bzw1, Calm2, Capns1, Cblb, Ccnd2, Ccni, Ccr7, Cct3, Cd2, Cd3g, Cd5, Cd6, Cd81, Cdc42, Cdc42se1, Cdk2ap2, Cfl1, Chd3, Chd4, Chp1, Cited2, Clptm1,
Cmtm6, Cnn2, Cotl1, Csnk1a1, Cyba, Dazap2, Dnaja1, Dock2, Dpysl2, Dr1, Ecm1, Eif3a, Eif4a1, Eif4ebp2, Eif4g2, Eif5a, Eif6, Elovl5, Eno1, Ephx1, Esyt1, Ets1, Ezr, Fau, Foxp3,
Ganab, Gapdh, Gata3, Get3, Gimap4, Gimap6, Git2, Glcci1, Gm2a, Gmfb, Gna13, Gnai2, Gpr83, Gpsm3, Grk2, H2ac7, H3c10, H3c11, H3c2, H3c3, H3c6, HIST2H4A, Hmga1, Hnrnpl, Hnrnpul1,
Hsp90ab1, Hspa8, Icos, Ifnar1, Ift80, Ikzf1, Il17ra, Il2ra, Il2rb, Il6st, Ilk, Irf2bp2, Itga6, Itgae, Itgal, Itm2a, Itpkb, Kdm5b, Klf2, Laptm5, Lbh, Lck, Ldha, Lef1, Lfng,
Lgals1, Lrrc8c, Lsp1, Mbnl3, Mcl1, Mcrip1, Mdh2, Mir328, Mir598, Mknk2, Mob3a, Morf4l1, Msn, mt-Co2, Mta2, Psap, Mtmr3, Myh9, Myl12a, Nabp2, Nfatc3, Nherf1, Nop53, Nr4a1, Numa1,
Pabpc1, Pdcd4, Peds1, Pfn1, Pglyrp1, Pigq, Pigt, Pim1, Pitpna, Poldip3, Ppp1ca, Ppp1r9b, Ppp2ca, Ppp6r1, Pqbp1, Prelid1, Prkacb, Prkar1a, Prkch, Prr14l, Cap1, Psenen, Psmd8, Ptk2b, Ptprcap,
Rab35, Rab3ip, Rab5c, Rab8b, Rac2, Rasa3, Rasgrp1, Rbm38, Rftn1, Rhoa, Rhog, Rln3, Rmrp, Rpl18, Rpl41, Rplp0, Rps11, Rps2, Rps6ka1, Rpsa, Rras2, Rrp1, Rtf2, S100a10, S100a11,
S1pr1, S1pr4, Satb1, Sdcbp, Sec31a, Selenow, Sell, Selplg, Septin1, Septin7, Set, Sfpq, Sfxn3, Sh2d2a, Sh3bgrl3, Shisa5, Ski, Slc38a2, Snd1, Snrk, Ssbp3, Ssh2, Stat5a, Stip1, Stk10,
Stk17b, Stk24, Sub1, Surf4, Syngr2, Tab2, Tagap, Tcf7, Tgfb1, Tgoln2, Thrap3, Tmbim6, Tmem123, Tmem229b, Tmem64, Tnfrsf1b, Tnpo1, Lcp1, Tpm4, Tpr, Tram1, Trib2, Trio, Trpc4ap, Tuba1b,
Tuba1c, Uba1, Ubap2l, Ubc, Ube2d1, Ube2h, Ube2n, Ubl5, Ubl7, Uck2, Ucp2, Ugcg, Vim, Wdr1, Wdr82, Ywhaz, Zbtb7b, Zc3hav1
